# TCF3 KO MOUSE GSE27402 CREEDSID GENE 2169 UP

Organism: Mus musculus (genes given as human orthologs)
Source: ChEA3 benchmark signatures
Content: genes that go up after a single transcription factor is knocked out, knocked down or overexpressed (GEO study)

Genes (235):
ABHD14A, ACAT2, ACTB, ACTG1, AHCY, ALAD, ALDH9A1, AMPD2, ANAPC5, ANP32E, APEX1, ARHGDIA, ARID1B, ARL6IP4, ATF4, ATP5F1D, ATP5PD, ATP6V0E1, BRCA2, C1QBP, CBX3, CCND2, CD24, CDC20, CDCA5,
CDCA7L, CDK2AP1, CDK4, CDT1, CHCHD2, CKS2, CLPTM1L, CORO2A, COX5B, COX6A1, COX6B1, CTR9, CTSH, CUEDC2, CYB561A3, CYCS, DCTPP1, DDB1, DDX39A, DNAJC17, DNMT1, EEF1A1, EEF1B2, EEF1D, EEF2,
EEIG2, EID2, EIF4A1, EIF5A, ELP2, EMB, EMP3, ENTPD4, ERP29, EWSR1, EXOSC9, FASN, FAU, FEN1, FLNB, GLOD4, GNL3, GPX4, GSN, GSTO1, GSTP1, GTF3A, H2AJ, H2AX, HACD1,
HADH, HEXA, HGH1, HINT1, HMGN1, HNRNPAB, HNRNPUL1, HSPA8, IDH3G, IL18R1, IL2, IL31RA, IMPDH2, IPO4, IQGAP2, IRF8, ITGA4, ITGB7, KRTCAP2, LAMTOR1, LGALS1, LSM14B, LY86, MAD2L1, MAPKAPK3,
MARS1, MCM4, MCM7, MED18, MIF, MOGS, MPO, MTHFD1L, MTMR9, MYH9, NDUFA10, NDUFA2, NDUFB10, NDUFS7, NDUFV3, NFKB1, NHP2, NME1, NME2, NOP10, NOP56, NUDT16L1, NUP62, NUP85, NUTF2,
OAZ1, P4HB, PABPC1, PABPN1, PAICS, PAN3, PEBP1, PFDN6, PGAM1, PGD, PGP, PHB2, PIGQ, PLAC8, POLD1, POLE, PPA1, PPIB, PRDX1, PSMB3, PSMB4, PSMC3, PTGER4, PTGES3, PTMA,
PTPN2, QARS, QDPR, RABEP2, RAN, RBBP7, REXO2, RNASEH2C, RNF187, RNH1, ROMO1, RP9, RPL10, RPL13A, RPL14, RPL15, RPL18, RPL27A, RPL28, RPL3, RPL35, RPL39, RPL4, RPL41, RPS11,
RPS12, RPS13, RPS15, RPS20, RPS25, RPS27A, RPS28, RPS29, RPS6KA1, RPS9, RRM2, RRS1, S100A10, SAMM50, SCAND1, SDC1, SELENBP1, SEMA3F, SEPHS2, SERBP1, SET, SF1, SFXN1, SIL1, SLC25A12,
SMIM14, SNRPB, SNU13, SOD1, SPTSSA, SRM, SSRP1, ST6GALNAC6, STK24, STMN1, STX7, SVBP, TAGLN2, TCF19, TCP1, TIMM13, TIMM44, TIPIN, TKT, TMA7, TMEM147, TPI1, TPM3, TSPO, TUBA1A,
TUBA1B, TYROBP, UNG, UQCR11, UROD, VDAC1, VDAC2, VIM, WDR74, YBX3
